Organism: Homo sapiens
Source: Harmonizome dataset CMAP Signatures of Differentially Expressed Genes for Small Molecules
Set type: small molecule perturbation
Association: gene-small molecule associations by differential expression of gene following small molecule perturbation
Measurement: gene expression by microarray

Increased expression (99):
ABCA1, ACOT11, ADH6, AGPAT4, ALDOB, ARHGEF15, ATRNL1, B4GALT6, BRF1, BTF3P11, C10orf95, CAPN9, CATSPERZ, CBLIF, CCDC71, CCR9, CD1A, CD69, CHAT, CLDN11, CLEC2D, COL3A1, CPEB1, CPN2, CPNE7,
CTRL, CYP4F3, DCN, DCTN1, DDN, DGCR5, DICER1, DUSP9, FLT1, FRS3, FUT3, GJA4, GRM8, H3C6, HFE, HLA-DQB1, HNF1B, IGHA1, IGHG1, IGHMBP2, IMPG1, KCNC1, KIAA0040, KLF1, KLRB1,
KLRD1, LCK, LECT2, LIF, MADCAM1, MARK1, MCF2, MIIP, MOBP, MRPS18C, MST1R, MSX2, MT1G, N4BP3, NNMT, OBSL1, OR7E156P, PAPPA2, PAX6, PCDHGA3, PIK3R5, PLEKHA2, PLIN2, PLXNC1, PPP1R17,
PPP1R3A, PPP2R5B, PVR, RAB11B, RBBP4, RERE, RRP12, SAMD4A, SHANK2, SLC11A1, SLC1A4, SLC6A9, SSTR2, TDRKH, TECPR2, TMCC2, TSPAN9, VAC14, VCL, VGF, VPS53, WDR55, WNT8B, ZFHX4

Decreased expression (98):
- PTPRE (protein tyrosine phosphatase receptor type E)
- CHST7 (carbohydrate sulfotransferase 7)
- CNGB3 (cyclic nucleotide gated channel subunit beta 3)
- TUBGCP5 (tubulin gamma complex component 5)
- VEZT (vezatin, adherens junctions transmembrane protein)
- LPAR4 (lysophosphatidic acid receptor 4)
- RIBC2 (RIB43A domain with coiled-coils 2)
- ELOA2 (elongin A2)
- MPO (myeloperoxidase)
- TTBK2 (tau tubulin kinase 2)
- LINC03124 (long independently transcribed non-coding RNA 3124)
- ALOX5AP (arachidonate 5-lipoxygenase activating protein)
- LDHB (lactate dehydrogenase B)
- EFNA3 (ephrin A3)
- TAGLN (transgelin)
- SLC22A14 (solute carrier family 22 member 14)
- CLIP4 (CAP-Gly domain containing linker protein family member 4)
- ADGRG2 (adhesion G protein-coupled receptor G2)
- TRAIP (TRAF interacting protein)
- CUEDC1 (CUE domain containing 1)
- KLHL26 (kelch like family member 26)
- STEEP1 (STING1 ER exit protein 1)
- GPX2 (glutathione peroxidase 2)
- BCAS1 (brain enriched myelin associated protein 1)
- TINF2 (TERF1 interacting nuclear factor 2)
- LIN7A (lin-7 cell polarity scaffold A)
- STON1 (stonin 1)
- FGL1 (fibrinogen like 1)
- USB1 (U6 snRNA biogenesis phosphodiesterase 1)
- SRGN (serglycin)
- H1-5 (H1.5 linker histone, cluster member)
- SNAPC2 (small nuclear RNA activating complex polypeptide 2)
- KLK5 (kallikrein related peptidase 5)
- LRRC37A3 (leucine rich repeat containing 37 member A3)
- KIAA0319L (KIAA0319 like)
- ALG12 (ALG12 alpha-1,6-mannosyltransferase)
- ENTREP1 (endosomal transmembrane epsin interactor 1)
- MUC3A (mucin 3A, cell surface associated)
- NRSN2 (neurensin 2)
- NLRX1 (NLR family member X1)
- NDE1 (nudE neurodevelopment protein 1)
- NNAT (neuronatin)
- ST3GAL5 (ST3 beta-galactoside alpha-2,3-sialyltransferase 5)
- HOXC5 (homeobox C5)
- ARHGDIB (Rho GDP dissociation inhibitor beta)
- NFKBIL1 (NFKB inhibitor like 1)
- SLC68A1 (solute carrier family 68 member 1)
- NOCT (nocturnin)
- HIVEP3 (HIVEP zinc finger 3)
- RELN (reelin)
- VHL (von Hippel-Lindau tumor suppressor)
- SERPINF1 (serpin family F member 1)
- PGGT1B (protein geranylgeranyltransferase type I subunit beta)
- EIF5A2 (eukaryotic translation initiation factor 5A2)
- ACTG2 (actin gamma 2, smooth muscle)
- NEAT1 (nuclear paraspeckle assembly transcript 1)
- WDR19 (WD repeat domain 19)
- SLC35C1 (solute carrier family 35 member C1)
- RPL10L (ribosomal protein L10 like)
- ANXA2P3 (annexin A2 pseudogene 3)
- SH2D4A (SH2 domain containing 4A)
- SLC38A12 (solute carrier family 38 member 12)
- DNMT3A (DNA methyltransferase 3 alpha)
- OVGP1 (oviductal glycoprotein 1)
- ITGA10 (integrin subunit alpha 10)
- KRT13 (keratin 13)
- MXD3 (MAX dimerization protein 3)
- MAP3K6 (mitogen-activated protein kinase kinase kinase 6)
- CFAP44 (cilia and flagella associated protein 44)
- SIX1 (SIX homeobox 1)
- ZNF767P (zinc finger family member 767, pseudogene)
- ARRB2 (arrestin beta 2)
- CXCR2 (C-X-C motif chemokine receptor 2)
- SCAI (suppressor of cancer cell invasion)
- GNAZ (G protein subunit alpha z)
- DYRK3 (dual specificity tyrosine phosphorylation regulated kinase 3)
- LRRC49 (leucine rich repeat containing 49)
- JADE1 (jade family PHD finger 1)
- SPTLC3 (serine palmitoyltransferase long chain base subunit 3)
- STARD3 (StAR related lipid transfer domain containing 3)
- TEDC2 (tubulin epsilon and delta complex 2)
- SERPINA5 (serpin family A member 5)
- PGR (progesterone receptor)
- INCENP (inner centromere protein)
- CD302 (CD302 molecule)
- ZBTB48 (zinc finger and BTB domain containing 48)
- CD82 (CD82 molecule)
- OLFML2A (olfactomedin like 2A)
- PARD6A (par-6 family cell polarity regulator alpha)
- MICAL3 (microtubule associated monooxygenase, calponin and LIM domain containing 3)
- LYZ (lysozyme)
- ARHGEF6 (Rac/Cdc42 guanine nucleotide exchange factor 6)
- CRY2 (cryptochrome circadian regulator 2)
- GPX1 (glutathione peroxidase 1)
- FLJ22184
- ZNF696 (zinc finger protein 696)
- ASPHD1 (aspartate beta-hydroxylase domain containing 1)
- PLCXD1 (phosphatidylinositol specific phospholipase C X domain containing 1)

Gene list: terbutaline-3202
